Organism: Homo sapiens
Source: Harmonizome dataset Tahoe Therapeutics Tahoe 100M Perturbation Atlas
Set type: drug perturbation
Association: gene-drug perturbation associations by differential expression of gene following drug perturbation
Measurement: gene expression by RNA-seq

Increased expression (100):
- HSP90AB1 (heat shock protein 90 alpha family class B member 1)
- DST (dystonin)
- TENM3 (teneurin transmembrane protein 3)
- TRIO (trio Rho guanine nucleotide exchange factor)
- ZFAND3 (zinc finger AN1-type containing 3)
- HNRNPA2B1 (heterogeneous nuclear ribonucleoprotein A2/B1)
- PABPC1 (poly(A) binding protein cytoplasmic 1)
- CRISPLD1 (cysteine rich secretory protein LCCL domain containing 1)
- ADAM9 (ADAM metallopeptidase domain 9)
- HSPD1 (heat shock protein family D (Hsp60) member 1)
- OSBPL8 (oxysterol binding protein like 8)
- NTM (neurotrimin)
- PRKDC (protein kinase, DNA-activated, catalytic subunit)
- YES1 (YES proto-oncogene 1, Src family tyrosine kinase)
- CDK6 (cyclin dependent kinase 6)
- NPM1 (nucleophosmin 1)
- GLS2 (glutaminase 2)
- HNRNPU (heterogeneous nuclear ribonucleoprotein U)
- SOX5 (SRY-box transcription factor 5)
- JMJD1C (jumonji domain containing 1C)
- OSBPL10 (oxysterol binding protein like 10)
- RERE (arginine-glutamic acid dipeptide repeats)
- PRR16 (proline rich 16)
- SMURF2 (SMAD specific E3 ubiquitin protein ligase 2)
- AKT3 (AKT serine/threonine kinase 3)
- BLTP1 (bridge-like lipid transfer protein family member 1)
- HNRNPA1 (heterogeneous nuclear ribonucleoprotein A1)
- PDE4D (phosphodiesterase 4D)
- IMMP2L (inner mitochondrial membrane peptidase subunit 2)
- WDR43 (WD repeat domain 43)
- KIF5B (kinesin family member 5B)
- FXR1 (FMR1 autosomal homolog 1)
- SHROOM3 (shroom family member 3)
- ZNF608 (zinc finger protein 608)
- G2E3 (G2/M-phase specific E3 ubiquitin protein ligase)
- CKAP5 (cytoskeleton associated protein 5)
- FNBP1L (formin binding protein 1 like)
- MPG (N-methylpurine DNA glycosylase)
- LHFPL6 (LHFPL tetraspan subfamily member 6)
- TSC22D2 (TSC22 domain family member 2)
- PDGFC (platelet derived growth factor C)
- UACA (uveal autoantigen with coiled-coil domains and ankyrin repeats)
- SLC38A2 (solute carrier family 38 member 2)
- MED13L (mediator complex subunit 13L)
- MED12L (mediator complex subunit 12L)
- RBM39 (RNA binding motif protein 39)
- POLR2B (RNA polymerase II subunit B)
- TNRC6A (trinucleotide repeat containing adaptor 6A)
- FMNL2 (formin like 2)
- MEMO1 (mediator of cell motility 1)
- RBM33 (RNA binding motif protein 33)
- NIPBL (NIPBL cohesin loading factor)
- ARHGAP15 (Rho GTPase activating protein 15)
- METAP2 (methionyl aminopeptidase 2)
- HSP90AA1 (heat shock protein 90 alpha family class A member 1)
- VAPA (VAMP associated protein A)
- ANKRD28 (ankyrin repeat domain 28)
- QKI (QKI, KH domain containing RNA binding)
- SRPK2 (SRSF protein kinase 2)
- DHX15 (DEAH-box helicase 15)
- PPFIBP1 (PPFIB scaffold protein 1)
- CENPE (centromere protein E)
- GREB1L (GREB1 like retinoic acid receptor coactivator)
- FBXO11 (F-box protein 11)
- ABL2 (ABL proto-oncogene 2, non-receptor tyrosine kinase)
- POTEF (POTE ankyrin domain family member F)
- ANKRD17 (ankyrin repeat domain 17)
- CCDC102B (coiled-coil domain containing 102B)
- PICALM (phosphatidylinositol binding clathrin assembly protein)
- DPYD (dihydropyrimidine dehydrogenase)
- PDLIM5 (PDZ and LIM domain 5)
- PHF3 (PHD finger protein 3)
- YAP1 (Yes1 associated transcriptional regulator)
- SPTBN1 (spectrin beta, non-erythrocytic 1)
- RASAL2 (RAS protein activator like 2)
- USP3 (ubiquitin specific peptidase 3)
- NSUN6 (NOP2/Sun RNA methyltransferase 6)
- MKI67 (marker of proliferation Ki-67)
- THBS1 (thrombospondin 1)
- ENAH (ENAH actin regulator)
- FN1 (fibronectin 1)
- NCKAP1 (NCK associated protein 1)
- NFAT5 (nuclear factor of activated T cells 5)
- NUSAP1 (nucleolar and spindle associated protein 1)
- DDAH1 (dimethylarginine dimethylaminohydrolase 1)
- HNRNPM (heterogeneous nuclear ribonucleoprotein M)
- EIF4G2 (eukaryotic translation initiation factor 4 gamma 2)
- HERC1 (HECT and RLD domain containing E3 ubiquitin protein ligase family member 1)
- TRPS1 (transcriptional repressor GATA binding 1)
- SMG7 (SMG7 nonsense mediated mRNA decay factor)
- FUBP1 (far upstream element binding protein 1)
- EVI5 (ecotropic viral integration site 5)
- ATP5F1B (ATP synthase F1 subunit beta)
- EIF4A2 (eukaryotic translation initiation factor 4A2)
- SFPQ (splicing factor proline and glutamine rich)
- HNRNPC (heterogeneous nuclear ribonucleoprotein C)
- HYCC1 (hyccin PI4KA lipid kinase complex subunit 1)
- MAST2 (microtubule associated serine/threonine kinase 2)
- PCDH7 (protocadherin 7)
- PEG10 (paternally expressed 10)

Decreased expression (100):
CTNNA2, VIM, HSPA5, GAPDH, TMSB10, PCDH9, COL1A2, RPS16, COL3A1, CDH6, HSP90B1, COL11A1, SNX6, GPC3, RPS8, P4HA1, CALR, PTMA, IRF2BP2, RPS12, WSB1, UPP1, PGK1, CAMTA1, RALGAPA1,
BACH2, MDK, TPT1, ZC3HAV1, PARD3B, SOX2, PDIA3, ACTG1, LPIN2, ENO1, NR2F1, MYO10, SIPA1L3, HS6ST2, ATXN2, TNRC6B, ROBO1, CTNNA3, KCTD16, NEBL, RPS3, BMPR2, RPS6, CITED2, RPLP1,
PLPP1, MYL12B, APOE, GSE1, ID1, MEIS2, KDM3A, KDM2A, ITGAV, ADGRL2, EIF1, RPS27A, CDH4, LRRC4C, CNRIP1, RPS13, ANK2, B2M, HDAC9, FST, SREBF2, RPS19, ADGRG6, RPL35A, SRRM2,
TNFRSF19, TUBA1B, TUT4, HSPB1, LOC112694756, DHRSX, TENM2, PAFAH1B1, PCDH11Y, RPL36A, PRELID2, NXN, SUN1, RPLP0, ARHGAP5, DLG1, GNPDA1, RPL37, P4HB, RPS23, MARCKS, RAI1, RPL23, RPL26, LOC102724023

Set: Berberine (chloride hydrate)_NCI-H661
Berberine (chloride hydrate) perturbation in NCI-H661 cell line (Tahoe Therapeutics)
